Organism: Homo sapiens
Source: Harmonizome dataset LINCS L1000 CMAP Signatures of Differentially Expressed Genes for Small Molecules
Set type: small molecule perturbation
Association: gene-small molecule associations by differential expression of gene following small molecule perturbation
Measurement: gene expression by L1000 assay

Increased expression (160):
EGFR ALDH7A1 ZNF91 SDC1 IL1A RIOK3 PMAIP1 CDKN1A LRPAP1 ITGB4 CASP1 FAS SOX9 G0S2 DSP XPC COL15A1 CD24 SLC35D1 ITGA3 DDIT4 TAP1 PKP1 KRT16 EREG
GOLGA8B PPL CD36 SERPINB13 IL13RA2 PRKCD FGFBP1 KLF5 BLCAP STAB1 GAA INPP1 TRIAP1 KRT13 STAT1 BAX EPHA2 S100A2 LGALS3BP SERPINB2 KRT5 IFI27 ABCB6 ALDH1A3 GPC1
CALML3 IGFBP6 DUSP4 ACTG2 MAPK13 CPD LY96 FXYD3 NT5E GPR87 STOM EPS8L2 DGKA DYRK3 S100A8 ABHD4 MME CYB5R1 NPEPL1 GGT1 CCND2 KRT6A TP63 HMOX1 KRT14
ABCA1 CADM1 IRS2 GDF15 DUSP5 SDC4 PLTP TFPI2 IL1B SESN1 PERP DDB2 NIBAN1 ZMAT3 CAMK2N1 AREG CLCA4 PSTPIP2 DST FCGBP CA2 COL17A1 TRIM22 COL4A5 RETSAT
MIR22HG WARS1 AKAP8L SNAI2 TRIM29 HSPB8 DUSP6 TGFA SERPINB3 MDM2 P4HTM SFN JAG1 DNAJB2 KRT4 ACTA2 KRT17 CSTA KRT15 BEX4 LAMB3 TNFRSF10B PLXNB2 IRF9 RBM47
GSDME GSN DHRS7 SPRR1B SERPINB5 GALE CXCL14 THBD CES2 CLCA2 LY6D KRT6B DSG3 ASCC3 SPRR1A HES1 RALGDS OLFML2A TP53I3 MICALL1 CLEC2B RAB38 TIGAR FDXR PHLDA3
KCNJ2 BTG2 1060P11.3 ITM2A RPS27L PLAU GADD45A COQ8A IER5 S100A9

Decreased expression (125):
C4BPA, DNTT, ARL6IP1, TACC3, GPC3, DENND5A, BEX1, POLE2, NR2F2, PIMREG, ECT2, CEP55, MKI67, CTNNAL1, ADGRG6, YWHAE, KIF20A, NEK2, ANXA6, ADAMTS1, CENPA, COL9A3, CIT, GTSE1, GDI2,
RACGAP1, GRB14, CCNA2, COL5A1, FZD7, OIP5, BUB1, HMMR, STMN1, TTK, DEPDC1, AURKA, CCNF, KIF11, TNFRSF11B, PTTG1, CDC25B, NUSAP1, CDKN3, PTGIS, CXCL12, QPRT, TOP2A, PDE4B, NCAPG,
FZD2, PROM1, BIRC5, KIF18A, HNRNPDL, KIF18B, CEMIP, PRAME, HOXC6, CENPN, NRN1, AURKB, HSPA8, CENPF, HMGB2, HJURP, ITGBL1, NCAPH, CDC20, KPNA2, ASPM, UBE2C, KDELR2, PCSK1, LEPR,
MAD2L1, FOXM1, ALDH1A2, EPHB2, IGFBP1, SPC25, KIF15, KIF2C, DPYSL2, CDKN2A, KIF23, TPX2, HOXA10, KIF14, CP, MGP, CCNB2, UBE2S, NDC80, NNMT, MAGEA3, HOMER2, CCNB1, KIF4A, VCAM1,
PRC1, CALR, CBR3, COLEC12, CDK1, TPM4, FBXO5, TFPI, CENPE, SLC39A8, MBNL1, DLGAP5, STAG2, CDCA3, CDH2, GNPTAB, AMD1, PLK1, DBF4, LUM, PBK, LMNB1, CKS2, SHCBP1, BGN

Gene list: BRD-A18419789_Etoposide_HA1E_24.0_h_10.0_um
